Organism: Homo sapiens
Source: Enrichr library LINCS L1000 Chem Pert
Set type: genes differentially expressed after treatment with a drug or compound
Resource: https://clue.io/

Up-regulated or higher (70):
AASS, ABR, ACOX1, ANKRA2, APOE, ARID4B, ATF1, ATP6V0A1, ATXN2L, BAHCC1, BCL10, C1QA, CCND2, CDHR1, CEP97, CERK, CHAC1, CLIP1, COPS8, CTNNAL1, DDX31, DKK3, DYRK2, EI24, EXOSC4,
FAM120A, FASTKD5, FBXO7, FSTL3, GPD2, H2BC8, HNRNPH3, IDUA, IGFALS, IGHM, ITGB1BP1, ITGB3BP, ITPR1, JAG2, JUN, KAT8, KCNK5, KCNN1, KDM6A, KIAA0894, KIF22, MAP7, MPZL1, NOSIP, NPRL3,
NR4A3, NSUN6, ODR4, P4HA2, PGAM1, PHKA1, RELB, SEC63, SLC25A13, SPSB3, TAF4, TAFAZZIN, TAX1BP1, TXNRD1, USP15, USP6NL, WASHC3, WASHC4, ZNF83, ZWINT

Down-regulated or lower (45):
- PPIG (peptidylprolyl isomerase G)
- CYB5B (cytochrome b5 type B)
- HADHB (hydroxyacyl-CoA dehydrogenase trifunctional multienzyme complex subunit beta)
- HESX1 (HESX homeobox 1)
- CPNE6 (copine 6)
- GAPVD1 (GTPase activating protein and VPS9 domains 1)
- ATXN7L1 (ataxin 7 like 1)
- CCNF (cyclin F)
- OPLAH (5-oxoprolinase, ATP-hydrolysing)
- ATP2B2 (ATPase plasma membrane Ca2+ transporting 2)
- BHMT2 (betaine--homocysteine S-methyltransferase 2)
- CEP135 (centrosomal protein 135)
- CD68 (CD68 molecule)
- RMC1 (regulator of MON1-CCZ1)
- LPGAT1 (lysophosphatidylglycerol acyltransferase 1)
- LHCGR (luteinizing hormone/choriogonadotropin receptor)
- COMT (catechol-O-methyltransferase)
- BTG4 (BTG anti-proliferation factor 4)
- NQO2 (N-ribosyldihydronicotinamide:quinone dehydrogenase 2)
- BLOC1S1 (biogenesis of lysosomal organelles complex 1 subunit 1)
- CIB2 (calcium and integrin binding family member 2)
- CYP3A43 (cytochrome P450 family 3 subfamily A member 43)
- FMO2 (flavin containing dimethylaniline monoxygenase 2)
- AGK (acylglycerol kinase)
- GUCY1B1 (guanylate cyclase 1 soluble subunit beta 1)
- IKBKE (inhibitor of nuclear factor kappa B kinase subunit epsilon)
- AKR1C1 (aldo-keto reductase family 1 member C1)
- ZNHIT6 (zinc finger HIT-type containing 6)
- CDH2 (cadherin 2)
- GAL (galanin and GMAP prepropeptide)
- ATP2C1 (ATPase secretory pathway Ca2+ transporting 1)
- BMP8B (bone morphogenetic protein 8b)
- C6orf62 (chromosome 6 open reading frame 62)
- ASAP3 (ArfGAP with SH3 domain, ankyrin repeat and PH domain 3)
- GNG5 (G protein subunit gamma 5)
- EPHX2 (epoxide hydrolase 2)
- RPS6KA1 (ribosomal protein S6 kinase A1)
- APRT (adenine phosphoribosyltransferase)
- AOX1 (aldehyde oxidase 1)
- TMEM267 (transmembrane protein 267)
- BLNK (B cell linker)
- AP3S2 (adaptor related protein complex 3 subunit sigma 2)
- CCDC33 (coiled-coil domain containing 33)
- CCDC92 (coiled-coil domain containing 92)
- CEP83 (centrosomal protein 83)

Gene set: CPC006 THP1 6H-yk 4-279-10.0
